Hdac6 KO mouse GSE27896 sample 399
Mus musculus, Enrichr library Gene Perturbations from GEO

Study: GSE27896
Set type: genes differentially expressed after knockdown, knockout, mutation or overexpression of the named gene
Resource: http://www.ncbi.nlm.nih.gov/geo/

Up-regulated or higher (327):
1200016E24RIK, 1810009J06Rik, 2810002D19Rik, 6430706D22Rik, A930012N16Rik, Abcb1a, Abhd1, Abhd14a, Abhd14b, Actg2, Acvrl1, Adi1, Agr3, Ahr, Aldh1a2, Amdhd1, Angptl2, Angptl8, Ankrd33b, Ano1, Anxa3, Aopep, Apobec2, Apobec3, Areg,
Arhgap31, Arhgef10, Art3, Ass1, Atm, Atxn7l1, Axl, Bach2, Bag3, Batf3, BC094435, BC147527, Bcam, Bcl2l14, Bcl3, Birc5, Bmp7, Bub1b, C3, Ca9, Cacna1s, Cacnb3, Casp1, Casp3, Casp4,
Cbx6, Cbx7, Ccdc117, Ccl25, Ccnb1ip1, Ccne2, Ccr8, Ccrl2, Cd300ld, Cd5l, Cd96, Cdc50b, Cdcp1, Cdk1, Cebpa, Cela1, Ces2c, Chn1, Chst2, Ckap4, Clic4, Clta, Clu, Cma1, Coch,
Coro2b, Cox6a2, Cpa3, Cpe, Csprs, Cst6, Cst7, Cxcl10, Cxcl16, Cxcl2, Cxcr4, Cxcr5, Cyfip1, Cyp4f18, D430019H16Rik, Ddit4, Decr1, Derl3, Dhrs7, Dnah8, Dnaja1, Dnajb1, Dnajb4, Dnph1, Dntt,
E2f8, Ecel1, Edem1, Eea1, Egr2, Eif2ak2, Epb41l4a, Eps8l1, Epsti1, Etv2, F2rl1, Fhdc1, Fkbp4, Rgs16, Ggh, Glo1, Glrx, GM2397, Gm2682, Gm2897, Gm3373, Gm3579, Gm7536, Gpm6b, Grhl1,
Grn, Gzmb, Gzmk, H2-Q10, H2-Q6, H4c2, Haus3, Hey1, Hjurp, Hmgn3, Hspa1a, Hspa1b, Hspb1, Hsph1, Hunk, Ier5l, Ifi209, Ifit1, Ifitm2, Igh-VJ558, Ighg, Ighg2b, Ighm, Ighv1-72, Igk,
Igk-V21, Igkv12-46, Igkv4-55, Igkv4-72, Igkv5-39, Igkv6-14, Igkv6-15, Igkv6-20, Igkv6-25, Igkv8-30, Iigp1, Il10, Il1r2, Il21, Irak4, Irgm2, Isg15, Jak3, Jchain, Kcnj15, Khdc1a, Kif13a, Klhl42, Krt36, Lad1,
Lag3, Lclat1, Ldlrad4, Lilrb4a, Litaf, LOC100504128, LOC100505009, LOC433053, LOC638652, LOC640746, Lpin1, Lta4h, Luc7l3, Ly6a, Lynx1, Manf, Marcksl1, Marveld2, Mcm6, Mcpt4, Mcub, Mela, Mga, Mlh1, Mmd,
Mmp9, Mns1, Mst1, Mt1, Mtmr9, Mx1, Myh3, Nab2, Naip2, Naip5, Naip6, Nav2, Ncmap, Nfatc1, Nfil3, Nherf4, Nlrx1, Nmnat3, Nrbp2, Nrp1, Nt5e, Nuf2, Oas2, Oas3, Oasl2,
Oip5os1, Oxr1, Parp12, Parp3, Pclaf, Pcnp, Pdcd1, Pdcd1lg2, Pdzrn3, Penk, Pglyrp1, Pik3r4, Pla2g4b, Plin2, Pmaip1, Poglut2, Pou2f2, Ppcdc, Prg2, Ptger2, Ptgir, Pycr1, Rab20, Rab6b, Rapgef3,
Rbm38, Rec8, Reln, Rin2, Rnf123, Rnpep, Rrm2, Rsad2, Rsrp1, Ryr1, Scin, Sdc1, Sdcbp2, Selenom, Serpina3g, Serpinc1, Serpinf1, Spp1, Sh3gl3, Slc15a3, Slc16a3, Slc24a3, Slc28a2, Slc7a10, Slc7a3,
Slfn2, Slpi, Smg6, Socs3, Xdh, Sostdc1, Src, Stfa3, Stk25, Stk32c, Sts, Susd2, Syce2, Tanc1, Tbcel, Tbx6, Tcstv3, Tex52, Tgfb1i1, Tgm2, Thbd, Tjp2, Tlcd2, Tmbim1, Tmem176a,
Tmem176b, Tmem68, Tnfrsf17, Tnfsf9, Trim12a, Trim30a, Trim30d, Trim34a, Trip6, Tspan13, Ttc39b, Ttf1, Ttn, Txndc5, Ube2c, Ube2l6, Usp18, Vpreb3, Zbp1, Zbtb8a, Zfp120, Zfp703, Zfp93, Zfp937, Zfr,
Zmynd10, Zscan5b

Down-regulated or lower (273):
Klra17, Coq4, Pstpip2, Hal, Egln3, Dnajc3, Padi2, Ier3, Xlr3b, Adcy6, Sord, Hdac6, 2610524H06Rik, Ctse, Saxo6, Gpr34, Fam241b, Rnd3, Id2, Lyz2, Cirbp, Gpr83, Ccr2, Lats1, Art2a,
Ltk, Il4, Ackr3, Taf7, Klra3, Tmem230, Tyro3, Lmo4, Itm2a, Rps19-ps3, Tspyl4, Enoph1, Rpl39l, Cap2, Chn2, Baiap3, Clec10a, Tm6sf1, Prickle1, Pheta2, Vps39, Cxcr6, Msi1, Appl2, Mxra8,
2610005L07Rik, Ehd3, Qpct, Fasl, Eno2, Polr3f, Gadd45a, St6galnac1, Zfp991, Arxes2, Slc27a4, Apoe, Cyp11a1, Wls, Arl4c, Rwdd3, Ehd4, Plxnd1, Il5ra, Slc20a1, Tmtc4, Cry1, Maneal, Tex11, Cd160,
St6galnac2, Adh1, Ca11, Trim13, Lgalsl, GM6453, Dnaaf4, Ltf, Rida, Satb1, Dph1, Trgv3, H2-DMb2, Bmp4, Stx2, Sgk3, Zbtb16, Rasgrf2, Gbp2b, A630038E17Rik, Tktl1, Smim48, Lrrc23, Tspo, Nnt,
Trub2, Irf6, Tceal8, Gpr180, H1f4, Bex1, Dzip1, Esm1, Gab3, Ntng2, Stard4, Dnajc12, Gabrr2, Aqp9, Mgst1, 6820431F20Rik, Greb1, Cd200, Rps4l, Hepacam2, Cap1, Cyp39a1, Adat2, Cth, Trgv4,
Akr1c13, Ifi44l, Snx30, Dusp6, Cripto, Il6, Elovl7, Bpifa2, Nedd4, Bckdhb, Spib, Zfp94, Frrs1, Med14, Pkp4, Dennd4c, Als2cl, Dmbt1, Cnr2, Slc5a6, Ntn4, Cpne6, Rpe65, Tnfrsf14, Rab4a,
Clec16a, S100a9, Adm, Cd1d2, Nup98, Hypk, Asns, Nmrk1, Paqr4, F2r, Atp8a2, Sult5a1, Cers4, Zfp40, Pnpla6, Eif2s3y, Tfcp2, AA408650, Ifitm10, Alox8, St3gal6, Eya2, Hhex, Cd19, Inafm2,
Capn3, Rpl13a, Fcrl1, Pla2g4f, Blk, Prkd3, Syne2, Zfp521, Lysmd2, Marchf7, Acad10, Ift57, Cox6b2, Arap3, Itln1, Gm4983, Gdpd3, Tmem80, S1pr1, Kctd12, Tgds, Zfp39, Ms4a1, Lyplal1, Il7r,
Id1, Fcgr3, Acacb, Akr1c12, Rgcc, Mtss1, Trf, Clybl, BC018473, Gm19980, Sgk1, H2-Ab1, Ift70b, Esd, Timmdc1, Mtrr, Snhg16, Rab17, Nudcd3, Cldn10, Emp1, Gm568, Dph5, Spice1, Cygb,
Afp, Lcn2, Trgv1, Trat1, S100a8, Soat2, S1pr5, Hebp1, Bik, Mitf, Erbb2, Tbx21, Gnb4, Ngp, Parp16, Hyi, Il17rb, Kat2b, Ctla2a, Ifi44, Rasl11b, Prl2c2, Fbxo17, Tmem87a, Prl7c1,
Lypd1, Hck, Ctsl, Sptssa, Zan, Cd8b1, Tmco6, Camp, Acss2, Chil3, Lyst, Adamdec1, Slc25a37, Crim1, Ccr9, Cd180, Chdh, Tdrp, Pttg1, Gzma, Islr, Ramp1, Nelfa
